# Cytarabine (hydrochloride)_NCI-H1792

Organism: Homo sapiens
Source: Harmonizome dataset Tahoe Therapeutics Tahoe 100M Perturbation Atlas
Set type: drug perturbation
Association: gene-drug perturbation associations by differential expression of gene following drug perturbation
Measurement: gene expression by RNA-seq

Cytarabine (hydrochloride) perturbation in NCI-H1792 cell line (Tahoe Therapeutics)

Increased expression (100):
- PCBP2 (poly(rC) binding protein 2)
- HNRNPA1 (heterogeneous nuclear ribonucleoprotein A1)
- CXCL8 (C-X-C motif chemokine ligand 8)
- HSP90AB1 (heat shock protein 90 alpha family class B member 1)
- FAM13A (family with sequence similarity 13 member A)
- GOLGA4 (golgin A4)
- P4HB (prolyl 4-hydroxylase subunit beta)
- MEF2A (myocyte enhancer factor 2A)
- ATP13A3 (ATPase 13A3)
- ITPR1 (inositol 1,4,5-trisphosphate receptor type 1)
- PTGS2 (prostaglandin-endoperoxide synthase 2)
- CAMK1D (calcium/calmodulin dependent protein kinase ID)
- GRB10 (growth factor receptor bound protein 10)
- PDK3 (pyruvate dehydrogenase kinase 3)
- KDM2A (lysine demethylase 2A)
- ABCA1 (ATP binding cassette subfamily A member 1)
- FHIP1A (FHF complex subunit HOOK interacting protein 1A)
- ANKRD11 (ankyrin repeat domain 11)
- UBR5 (ubiquitin protein ligase E3 component n-recognin 5)
- USP3 (ubiquitin specific peptidase 3)
- SPAG9 (sperm associated antigen 9)
- PABPC1 (poly(A) binding protein cytoplasmic 1)
- HSPA5 (heat shock protein family A (Hsp70) member 5)
- SDC4 (syndecan 4)
- CNOT2 (CCR4-NOT transcription complex subunit 2)
- ENO1 (enolase 1)
- UBA6 (ubiquitin like modifier activating enzyme 6)
- FN1 (fibronectin 1)
- POTEF (POTE ankyrin domain family member F)
- OGA (O-GlcNAcase)
- TRIO (trio Rho guanine nucleotide exchange factor)
- BZW1 (basic leucine zipper and W2 domains 1)
- MAP2K1 (mitogen-activated protein kinase kinase 1)
- RBM39 (RNA binding motif protein 39)
- OS9 (OS9 endoplasmic reticulum lectin)
- UBR4 (ubiquitin protein ligase E3 component n-recognin 4)
- PJA2 (praja ring finger ubiquitin ligase 2)
- SEC23A (SEC23 homolog A, COPII component)
- PICALM (phosphatidylinositol binding clathrin assembly protein)
- PTMA (prothymosin alpha)
- CD109 (CD109 molecule)
- FAM20C (FAM20C golgi associated secretory pathway kinase)
- ABTB2 (ankyrin repeat and BTB domain containing 2)
- DENND4A (DENN domain containing 4A)
- SIK3 (SIK family kinase 3)
- LIMCH1 (LIM and calponin homology domains 1)
- ITCH (itchy E3 ubiquitin protein ligase)
- ACTG1 (actin gamma 1)
- NGLY1 (N-glycanase 1)
- KDM3A (lysine demethylase 3A)
- APP (amyloid beta precursor protein)
- RICTOR (RPTOR independent companion of MTOR complex 2)
- COPA (coat protein complex I subunit alpha)
- RPL4 (ribosomal protein L4)
- HELZ (helicase with zinc finger)
- TMSB4X (thymosin beta 4 X-linked)
- HSPD1 (heat shock protein family D (Hsp60) member 1)
- RBPJ (recombination signal binding protein for immunoglobulin kappa J region)
- PPP1R15A (protein phosphatase 1 regulatory subunit 15A)
- NPM1 (nucleophosmin 1)
- CSDE1 (cold shock domain containing E1)
- PIK3C2A (phosphatidylinositol-4-phosphate 3-kinase catalytic subunit type 2 alpha)
- COL7A1 (collagen type VII alpha 1 chain)
- DYNC1H1 (dynein cytoplasmic 1 heavy chain 1)
- PID1 (phosphotyrosine interaction domain containing 1)
- YME1L1 (YME1 like 1 ATPase)
- S100A6 (S100 calcium binding protein A6)
- KCNMA1 (potassium calcium-activated channel subfamily M alpha 1)
- AHNAK (AHNAK nucleoprotein)
- ZFAND3 (zinc finger AN1-type containing 3)
- NFAT5 (nuclear factor of activated T cells 5)
- WDR45B (WD repeat domain 45B)
- RABGEF1 (RAB guanine nucleotide exchange factor 1)
- COL12A1 (collagen type XII alpha 1 chain)
- MKLN1 (muskelin 1)
- KPNB1 (karyopherin subunit beta 1)
- SDK1 (sidekick cell adhesion molecule 1)
- CALR (calreticulin)
- RUNX2 (RUNX family transcription factor 2)
- TPR (translocated promoter region, nuclear basket protein)
- SRP54 (signal recognition particle 54)
- RAB8B (RAB8B, member RAS oncogene family)
- DNER (delta/notch like EGF repeat containing)
- BHLHE40 (basic helix-loop-helix family member e40)
- NBAS (NBAS subunit of NRZ tethering complex)
- MARCHF6 (membrane associated ring-CH-type finger 6)
- LRRFIP2 (LRR binding FLII interacting protein 2)
- PDIA4 (protein disulfide isomerase family A member 4)
- LDHA (lactate dehydrogenase A)
- RAB1A (RAB1A, member RAS oncogene family)
- RIOK3 (RIO kinase 3)
- MYL6 (myosin light chain 6)
- PPP1R15B (protein phosphatase 1 regulatory subunit 15B)
- EIF3B (eukaryotic translation initiation factor 3 subunit B)
- DSCAM (DS cell adhesion molecule)
- DHX15 (DEAH-box helicase 15)
- MYOF (myoferlin)
- EIF4B (eukaryotic translation initiation factor 4B)
- MRPS6 (mitochondrial ribosomal protein S6)
- IGFBP3 (insulin like growth factor binding protein 3)

Decreased expression (100):
- GAPDH (glyceraldehyde-3-phosphate dehydrogenase)
- NDRG1 (N-myc downstream regulated 1)
- VIM (vimentin)
- ITGA2 (integrin subunit alpha 2)
- CD44 (CD44 molecule (IN blood group))
- PITPNC1 (phosphatidylinositol transfer protein cytoplasmic 1)
- FTL (ferritin light chain)
- MT2A (metallothionein 2A)
- TMSB10 (thymosin beta 10)
- SIPA1L1 (signal induced proliferation associated 1 like 1)
- ELL2 (elongation factor for RNA polymerase II 2)
- HIF1A (hypoxia inducible factor 1 subunit alpha)
- CD55 (CD55 molecule (Cromer blood group))
- CDCP1 (CUB domain containing protein 1)
- OSMR (oncostatin M receptor)
- GLCCI1 (glucocorticoid induced 1)
- ARHGAP5 (Rho GTPase activating protein 5)
- AKAP12 (A-kinase anchoring protein 12)
- NRP1 (neuropilin 1)
- RPS2 (ribosomal protein S2)
- PNRC1 (proline rich nuclear receptor coactivator 1)
- GPC6 (glypican 6)
- TGM2 (transglutaminase 2)
- HMGA2 (high mobility group AT-hook 2)
- GFPT2 (glutamine--fructose-6-phosphate transaminase 2)
- H1-0 (H1.0 linker histone)
- PHLDA1 (pleckstrin homology like domain family A member 1)
- TM4SF1 (transmembrane 4 L six family member 1)
- PDE4D (phosphodiesterase 4D)
- ATXN1 (ataxin 1)
- NTN4 (netrin 4)
- NAMPT (nicotinamide phosphoribosyltransferase)
- ERRFI1 (ERBB receptor feedback inhibitor 1)
- TFPI (tissue factor pathway inhibitor)
- EDIL3 (EGF like and discoidin domains 3)
- HMGA1 (high mobility group AT-hook 1)
- STC1 (stanniocalcin 1)
- EFNA5 (ephrin A5)
- RBMS3 (RNA binding motif single stranded interacting protein 3)
- DUSP5 (dual specificity phosphatase 5)
- EGR1 (early growth response 1)
- MYC (MYC proto-oncogene, bHLH transcription factor)
- TIMP1 (TIMP metallopeptidase inhibitor 1)
- RPL32 (ribosomal protein L32)
- DCBLD2 (discoidin, CUB and LCCL domain containing 2)
- RPS24 (ribosomal protein S24)
- KIAA1328 (KIAA1328)
- TFPI2 (tissue factor pathway inhibitor 2)
- ANTXR2 (ANTXR cell adhesion molecule 2)
- RPL31 (ribosomal protein L31)
- USP34 (ubiquitin specific peptidase 34)
- ITGB1 (integrin subunit beta 1)
- RNF24 (ring finger protein 24)
- TXNIP (thioredoxin interacting protein)
- GPRC5A (G protein-coupled receptor class C group 5 member A)
- SLC38A2 (solute carrier family 38 member 2)
- PKM (pyruvate kinase M1/2)
- S100A10 (S100 calcium binding protein A10)
- ZNF385D (zinc finger protein 385D)
- MTSS1 (MTSS I-BAR domain containing 1)
- NAV2 (neuron navigator 2)
- WDPCP (WD repeat containing planar cell polarity effector)
- NPC1 (NPC intracellular cholesterol transporter 1)
- FER (FER tyrosine kinase)
- UGP2 (UDP-glucose pyrophosphorylase 2)
- NRG1 (neuregulin 1)
- ECE1 (endothelin converting enzyme 1)
- ANGPTL4 (angiopoietin like 4)
- NIPBL (NIPBL cohesin loading factor)
- COPZ1 (coat protein complex I subunit zeta 1)
- SYT1 (synaptotagmin 1)
- IMMP2L (inner mitochondrial membrane peptidase subunit 2)
- BMAL2 (basic helix-loop-helix ARNT like 2)
- GPAT3 (glycerol-3-phosphate acyltransferase 3)
- BTG1 (BTG anti-proliferation factor 1)
- CENPF (centromere protein F)
- HS2ST1 (heparan sulfate 2-O-sulfotransferase 1)
- PTPRM (protein tyrosine phosphatase receptor type M)
- FOXP1 (forkhead box P1)
- TOP2A (DNA topoisomerase II alpha)
- RALGAPA1 (Ral GTPase activating protein catalytic subunit alpha 1)
- AP2B1 (adaptor related protein complex 2 subunit beta 1)
- ANKRD28 (ankyrin repeat domain 28)
- TBC1D5 (TBC1 domain family member 5)
- MKI67 (marker of proliferation Ki-67)
- RPS23 (ribosomal protein S23)
- BRD2 (bromodomain containing 2)
- STXBP5 (syntaxin binding protein 5)
- FNDC3B (fibronectin type III domain containing 3B)
- MAST4 (microtubule associated serine/threonine kinase family member 4)
- TBC1D8 (TBC1 domain family member 8)
- RPLP1 (ribosomal protein lateral stalk subunit P1)
- GPCPD1 (glycerophosphocholine phosphodiesterase 1)
- TPT1 (tumor protein, translationally-controlled 1)
- MAGI2 (membrane associated guanylate kinase, WW and PDZ domain containing 2)
- TTC28 (tetratricopeptide repeat domain 28)
- EXT1 (exostosin glycosyltransferase 1)
- INTS6 (integrator complex subunit 6)
- ADNP (activity dependent neuroprotector homeobox)
- RPL28 (ribosomal protein L28)
